# VPS72

Organism: Homo sapiens
Source: Harmonizome dataset CM4AI KOLF21J CRISPRi Gene Perturbation Atlas
Set type: gene perturbation
Association: gene-gene perturbation associations by differential expression of gene A following perturbation of gene B
Measurement: gene expression by RNA-seq

vacuolar protein sorting 72 homolog (S. cerevisiae). The protein encoded by this gene is a shared subunit of two multi-component complexes, the histone acetyltransferase complex TRRAP/TIP60 as well as the chromatin remodeling SRCAP-containing complex. The TRRAP/TIP60 complex acetylates nucleosomal histones important for transcriptional regulation, double strand DNA break repair and apoptosis. The SRCAP-containing complex catalyzes the exchange of histone H2A with the histone variant Htz1 (H2AFZ) into nucleosomes. This protein may be responsible for binding H2AFZ, which has a role in chromosome segregation. This protein may also have a role in regulating long-term hematopoietic stem cell activity. Alternative splicing results in multiple transcript variants that encode different protein isoforms. [provided by RefSeq, Aug 2012] (NCBI Entrez Gene Database, 6944)

Increased expression (284):
AQP3, IZUMO1, CCDC73, SOX21, ST18, PLEKHG6, BICDL2, ADCYAP1R1, IQCJ, ZNF530, PCDHB15, SAMD14, DYDC2, ZC3H10, FLVCR2, ID4, CDK3, LOC124900192, KMO, ACADL, PLPPR4, IL17RC, HYDIN, MARCHF4, COL8A1,
FLI1, RGPD8, COBLL1, TRPV2, PPP1R7, GSTM3, ABCA2, NCMAP, ETFBKMT, FGF9, NBPF20, IPCEF1, PKD1L3, LIMCH1, ARL15, CDC40, DOP1A, HDAC4, CACNA2D3, OLA1, ENO3, PIWIL2, BRCA1, FNDC11, PLIN5,
SPINK2, ZNF816, EOLA2, NXPH3, NEXMIF, RASA4B, PCDHB3, KLRD1, CMKLR2, CYP2A13, ARAP2, ZNF17, CLEC12A, PARP3, PARP8, SMN1, PROKR1, H2BC12, AKR7L, MYL11, ASF1B, IGFL2, PTX3, CD226, LIX1L,
LINC02560, GABRA2, ASPG, KIF1C-AS1, TNIP3, SERF1A, SLC5A10, CXCL5, TSPAN4, TRPV3, ZNF790, TMT1B, C6orf52, NPIPB2, NUDT4B, GSTM2, VSTM2B, FFAR4, CLTRN, SHISAL2A, PAX3, C20orf204, BMP8B, ADAM33, CA3,
FASTKD5, RASD2, MYL10, SFT2D2, PRRT1, MIA, MYH11, GDF15, KCNAB1, NOSTRIN, S1PR1, GRID1, CELA2A, DDIT3, MRPL34, KIFAP3, CNGA4, MKLN1, SMC2, TIMM23B, FASTKD2, PABPC1L2B, SAMD11, IMPG1, HSDL1,
CMKLR1, GGACT, STYK1, A4GNT, TNFRSF11B, DNAI1, DDX47, LBHD1, SMPDL3A, TAS2R4, PCDHGA9, LOX, GOLGA6L7, ENPP3, TIA1, FAM185A, KLHL33, CYP2C8, SIM2, MEOX2, STX19, ZSWIM1, WNT11, TRIM69, IRF7,
C5orf58, SPRY3, CACNA1G, SEPTIN7, FAM47E, ULK1, C6orf163, ADGRA2, AQP4, MPLKIP, CCDC74B, STAMBPL1, DXO, LCN2, KIAA1958, KLHL41, JSRP1, TNNI3K, AFAP1L2, HSD17B13, EXTL1, ABHD8, ZNF385A, DNAJC28, RUFY4,
ZNF674, TMEM52, PLA2G4A, HTR2C, NCR3LG1, EVC2, ECE2, ACBD7, SSUH2, BCL6B, CREG2, CDH15, TNFRSF10A, TRIM3, RAB27B, GPC4, NOTCH4, ADAP2, SIPA1L1, GPR157, CITED1, ABI3, RSPH9, PCDH20, GBX1,
ACSS1, PPCDC, BCL2L10, DAW1, PCDHGA5, CRHR2, LMOD2, DHH, LIME1, PCDH17, EIF1B, ZNF599, CCKBR, APOBEC2, ARL9, SMIM18, PLD6, GPR61, TAP1, B3GALT2, MMP21, CHD5, FAM169A, RPH3A, SPON1,
CFAP57, CFAP58, ARHGEF25, EXOC8, TLDC2, PLA2G10, DNAH2, SGCG, ZNF569, HBZ, ABI3BP, RPL3L, CACNB1, PRODH, WDR5B, NLRP10, GMFG, EHBP1L1, FAM229A, MROH6, CRIPT, MCOLN3, SYCE3, LONRF2, NPIPA2,
PPP4R1, SUGP1, EBI3, LRIG3, TMPRSS13, EVI5L, AGBL2, ANKRD7, EPN3, ASAH2, CHRM2, CERCAM, GHR, ADGRF3, AOC3, NUTM2G, SLC24A3, GABRG2, ZPLD1, GRM2, TMEM184A, TRAF1, MADCAM1, ISLR2, CORIN,
VIPR2, ASCL5, PRC1, TXK, NKPD1, AHSP, SHBG, PGM5, ANKRD37

Decreased expression (149):
COMMD6 EXOC6 ZNF852 SRR ANGPT1 RWDD2B ABCB9 GADD45A RHOG CXCL12 TRIM46 PTRH1 TADA2A SETMAR FKBP7 ITIH5 HNRNPA3 C2orf76 FGFR4 TRAF3IP2 CFAP20 LRRC23 ZNF384 PLPPR1 RABEP2
HSP90B1 PHOSPHO2-KLHL23 RFNG PDE12 ATP11A CEP120 MRAS NKAPD1 TIAL1 ANKRD29 ADA AGMAT FBXO7 SGF29 REXO5 VPS53 DOC2A MRPS7 USP10 ATOSB ARHGEF4 SOX6 FCSK ATP5PF LDHA
H3-3A SLC66A1 CLBA1 SKIC2 YLPM1 AKAP19 H4C3 IL17RE ZNF723 QRFPR FRMD8 LEPR ZFTRAF1 RALYL SULT1A1 ZNF525 A2M FKBP2 RNF20 SLC12A7 SYT12 CYP39A1 MASP1 ZNF226 CHUK
TIFA PDE4C PLEKHA6 BTBD6 ZNF77 AHNAK SLC25A10 KCNG1 ZNF76 PPOX FAM171A1 INAFM1 ASPNAT CAMKK2 TSLIG2 CSRNP1 SGPL1 HHLA1 ZNF248 GRK5 STXBP5L SYN3 FAM8A1 SLC13A4 MAU2
STAT6 CCDC8 AQP11 CFDP1 MYDGF LPCAT4 SBSPON NKAIN4 SPIN2A ATP7A TPD52L1 NPLOC4 DPH1 FANCL ATP10D SCD5 NRP2 JMJD4 FEZF1 KRT10 COQ7 LMLN ZNF696 MAN2B2 KCNE5
SLCO1B1 LEFTY2 TDRKH TDRD5 RPL36 SUSD3 BRINP2 CNN3 MAP2K3 ANKH B4GALT1 TMEM54 WDR70 TRIM26 PAOX PARN ASIP GABRG3 CLN5 ZNF395 DBP GRM8 SDAD1 CHGA
